# hyoscyamine-2108

Organism: Homo sapiens
Source: Harmonizome dataset CMAP Signatures of Differentially Expressed Genes for Small Molecules
Set type: small molecule perturbation
Association: gene-small molecule associations by differential expression of gene following small molecule perturbation
Measurement: gene expression by microarray

Increased expression (98):
- SACK1E (scaffolding CK1 anchoring protein E)
- SCARB1 (scavenger receptor class B member 1)
- LYPD3 (LY6/PLAUR domain containing 3)
- RNF43 (ring finger protein 43)
- ZZEF1 (zinc finger ZZ-type and EF-hand domain containing 1)
- PDK3 (pyruvate dehydrogenase kinase 3)
- PTAFR (platelet activating factor receptor)
- JUND (JunD proto-oncogene, AP-1 transcription factor subunit)
- NF1 (neurofibromin 1)
- H1-3 (H1.3 linker histone, cluster member)
- CHRNA4 (cholinergic receptor nicotinic alpha 4 subunit)
- HOXB5 (homeobox B5)
- NPC1L1 (NPC1 like intracellular cholesterol transporter 1)
- NPY1R (neuropeptide Y receptor Y1)
- TRIM14 (tripartite motif containing 14)
- MYH15 (myosin heavy chain 15)
- THRA (thyroid hormone receptor alpha)
- DLK2 (delta like non-canonical Notch ligand 2)
- DEFA4 (defensin alpha 4)
- GABRB2 (gamma-aminobutyric acid type A receptor subunit beta2)
- TRPM1 (transient receptor potential cation channel subfamily M member 1)
- EPHA5 (EPH receptor A5)
- GSK3A (glycogen synthase kinase 3 alpha)
- RGS10 (regulator of G protein signaling 10)
- DCAF15 (DDB1 and CUL4 associated factor 15)
- ALDH1B1 (aldehyde dehydrogenase 1 family member B1)
- GAB1 (GRB2 associated binding protein 1)
- PCDH11Y (protocadherin 11 Y-linked)
- SLC68A1 (solute carrier family 68 member 1)
- GLYR1 (glyoxylate reductase 1 homolog)
- GPR162 (G protein-coupled receptor 162)
- SOX12 (SRY-box transcription factor 12)
- LINC00260 (long independently transcribed non-coding RNA 260)
- PHF1 (PHD finger protein 1)
- ZMYM5 (zinc finger MYM-type containing 5)
- RBM12B (RNA binding motif protein 12B)
- FNDC4 (fibronectin type III domain containing 4)
- BCL11A (BCL11 transcription factor A)
- PRMT2IP (PRMT2 interacting protein)
- C2CD2L (C2CD2 like)
- APOA1 (apolipoprotein A1)
- SAMSN1 (SAM domain, SH3 domain and nuclear localization signals 1)
- XDH (xanthine dehydrogenase)
- GDF5 (growth differentiation factor 5)
- CDKN1C (cyclin dependent kinase inhibitor 1C)
- RAB11FIP3 (RAB11 family interacting protein 3)
- RPL10L (ribosomal protein L10 like)
- MUC3B (mucin 3B, cell surface associated)
- LPA (lipoprotein(a))
- LOXL3 (lysyl oxidase like 3)
- CDH8 (cadherin 8)
- UBTD1 (ubiquitin domain containing 1)
- LUM (lumican)
- SRRM2 (serine/arginine repetitive matrix 2)
- FZR1 (fizzy and cell division cycle 20 related 1)
- CLEC1A (C-type lectin domain family 1 member A)
- PDLIM7 (PDZ and LIM domain 7)
- ITGB1 (integrin subunit beta 1)
- ACOX3 (acyl-CoA oxidase 3, pristanoyl)
- LRRC23 (leucine rich repeat containing 23)
- STAB1 (stabilin 1)
- PRR14L (proline rich 14 like)
- ZCWPW1 (zinc finger CW-type and PWWP domain containing 1)
- TTC39A (tetratricopeptide repeat domain 39A)
- LOC390998
- WNT16 (Wnt family member 16)
- CYB561 (cytochrome b561)
- HOXD9 (homeobox D9)
- MDFI (MyoD family inhibitor)
- LRRN3 (leucine rich repeat neuronal 3)
- TFDP2 (transcription factor Dp-2)
- SERPINI2 (serpin family I member 2)
- TTC38 (tetratricopeptide repeat domain 38)
- NLRP3 (NLR family pyrin domain containing 3)
- PTGIS (prostaglandin I2 synthase)
- MX2 (MX dynamin like GTPase 2)
- TRIM33 (tripartite motif containing 33)
- CAMK2B (calcium/calmodulin dependent protein kinase II beta)
- WIPF1 (WAS/WASL interacting protein family member 1)
- GPM6A (glycoprotein M6A)
- NEBL (nebulette)
- SAP30 (Sin3A associated protein 30)
- SELL (selectin L)
- IGSF1 (immunoglobulin superfamily member 1)
- MTCL2 (microtubule crosslinking factor 2)
- FKRP (fukutin related protein)
- LPAR4 (lysophosphatidic acid receptor 4)
- REST (RE1 silencing transcription factor)
- MMP14 (matrix metallopeptidase 14)
- SEMA6A (semaphorin 6A)
- CCDC28B (coiled-coil domain containing 28B)
- NUP214 (nucleoporin 214)
- ZNF492 (zinc finger protein 492)
- CNR2 (cannabinoid receptor 2)
- IL19 (interleukin 19)
- HPS1 (HPS1 biogenesis of lysosomal organelles complex 3 subunit 1)
- PRPH (peripherin)
- ALDOB (aldolase, fructose-bisphosphate B)

Decreased expression (100):
PRRG4, GTF2H3, POLM, SUZ12P1, SLC20A2, EIF2S3, CHKB, EGLN2, ELAVL2, ZNF264, KIAA0894, RSF1, COQ4, OTUD3, TUBGCP5, ASTE1, NXPE3, IFT46, LYRM2, GATC, TARS2, RPS6KA3, DNMT3B, PLCD1, TRMT2B,
DOCK1, GABPA, SKA1, LRIG2, ZNF574, PECR, HIRA, CDC37L1, DFFB, ZNF91, FER, ATP8B1, JMJD4, GINS4, CUL9, CIRSR, GUSBP3, NINJ1, UBXN8, LRRC8D, TRIM16, DDX60, SHROOM2, CLDN14, SPATA7,
RBM42, CCS, BGLAP, AKIP1, TUBG2, RCBTB2, ZNF721, FEM1C, ACYP2, WDR76, SLC1A3, PCYT2, KLHL3, AP1B1, AGPAT3, CLSPN, NECAB3, NMB, CNN2, PLCB3, GJC1, UBXN6, SLC12A7, EML4, EXOC5,
RUSC2, SLC50A1, PHACTR4, ERAP2, MXD3, ZNF160, BRIP1, HDHD3, MNX1, CTNNBL1, TTC33, TOR4A, SLC8B1, ZNF33B, KRT34, ZNF112, B3GNT3, ZNF652, IPPK, XRCC2, POLR2J2, TRIM52, TPMT, SLC17A5, STX5
